Gene set: MYLK knockdown 96h PC3
Species: Homo sapiens
Database: Enrichr library L1000 Kinase and GPCR Perturbations
Set type: genes differentially expressed after knockdown, knockout, mutation or overexpression of the named gene
Resource: https://clue.io/

Up-regulated or higher (300):
ACTL7B, APOBEC1, COPE, CBLC, STK25, NMRK2, SRPK2, INPPL1, IPO7, CD36, FLJ20712, PKD2L2, WDR45B, CUL2, CDKN1A, AQP6, HNRNPA0, FOXO1, CACNG5, FAM162A, TTC38, PLEKHF1, CREBBP, GDF11, GTF2F1,
FAM3C, GPR6, CBLB, HCN2, POU3F1, SH2D2A, RPL29, MAPKAPK2, TUBB3, PSMB10, CD164, MRPS18C, CADPS2, ABCF2, ARPP21, DYRK1B, ARHGAP6, SIRT7, PSG1, GPR31, GRIK5, SEMA3D, XYLB, SULT1E1, ECE1,
GUSBP3, EIF5B, PDIA3, SEZ6L, PRKCE, POLL, ENTPD7, PGAP3, PKP1, IGH, CCDC134, PRAMEF12, TNS4, NLGN4X, MUC7, VPS39, ZNRF4, CD63, PDP1, ADCYAP1R1, AFF4, TEKT2, STX18, TCP1, SMG7,
POU3F3, MYO1C, TRAPPC10, NR6A1, SPATA31C2, BORCS8, ZMYM5, STATH, CHRNA4, CIB1, VSX1, DDX24, SNED1, DMRT1, CADM4, DLX4, KLF3-AS1, RPS21, TNP1, EEF2, KCNJ14, HCFC1R1, BAG5, FNDC11, TSPAN32,
MBD2, GRK2, PGLYRP4, CRYGC, UBASH3A, RBP4, DPYSL4, ITGAL, TRMT9B, E2F1, WDR70, CCT8L2, MOCS3, SLC10A3, PATJ, SLC7A2, PDE4DIP, EXOC7, IL12RB1, MEF2A, USP5, P4HB, MED31, NTN1, ARK2N,
PHF20L1, FGF8, JAK3, FAM120A, CD4, LYPLA2, PAM, H2AC14, ABO, RAB22A, IKZF1, N4BP2L2-IT2, FBXO24, ATP11A, CYP3A43, MED18, NFIL3, FRMD8, GPATCH1, DIAPH2-AS1, GOLGA2, VPS13C, PAPOLB, SLC7A8, WASL,
EPHA1, TNXB, KCNQ4, AKAP4, CFI, ADAM18, MAPKAPK5-AS1, ATF7, MYH6, BCR, SOX15, LILRB2, ATP2B3, RPUSD2, CCDC30, SLC67A1-AS, KRT75, PMS2P1, DTX2P1-UPK3BP1-PMS2P11, SAA3P, NDST1, BTNL3, LINC00115, ABHD17B, NOP14-AS1,
RBP3, SLC6A11, PDK2, LGALS13, PHLDA3, ACVR1B, CLSTN1, IGKV4-1, LIMK1, ANGPT4, TYRO3, MYH15, RBFOX1, DHX32, RFX1, HGSNAT, CDKN2A, BARX2, CD7, RANBP3, GPR45, LRRC31, ALPI, CBX6, ZNF480,
GTPBP4, RREB1, POU2F2, HCG4, ZYX, PRKCA, RFC2, H3-4, MOK, CRTC1, CHMP1A, MAP2K6, TTC21B, TPH1, PAX8, MAP3K11, H2AC11, POLR2A, PTPRA, FAM182B, CCDC70, APBA1, PRKG2, ZMYND10, TAF9B,
COL17A1, NOP16, PLEKHA2, USP22, AP1S1, SLC25A31, STX16, ZP2, FAS, MYBPC3, CD8A, TBCD, KCNQ3, KIR3DL3, CLDN11, LIPC, ARF1, TXNL4B, CDKL1, DDX42, FABP1, SPATA1, SUV39H2, GM2A, USP39,
HIVEP3, HTR7, ABHD6, MLST8, FOXD2, FAM169A, PDX1, IGKV1-5, PADI3, PDHB, MGC12488, LOXL1, LAPTM4A, P2RX3, KCNJ10, INPP4A, DNM2, KCNA4, KHSRP, FAM89B, RANGRF, CDK5RAP2, RGS7, NAT8B, NEBL,
ABCC8, MTTP, TXK, DLX6, OTUB1, SUGP1, SPATA6, DSN1, ZER1, ASTN1, COQ7, VIL1, URGCP, GATAD2A, HNF1A, PDGFA, TUBGCP2, IRGC, NDUFAF5, ARHGEF16, MMP13, TRH, APEX2, SLC2A4, MAP3K10

Down-regulated or lower (300):
WWC3, ULK2, STIL, BCOR, BMP8A, URB2, RPS8, IDUA, CA12, ZBTB44, HEATR1, CCR6, REG1A, KLF1, THAP7, PRDM13, STAM, PSMA2, ERMAP, MED8, ST20, MTF2, MTMR3, TTR, MAGEC2,
ATP5MC3, UTP25, PMPCA, FPGT, GAN, H2AJ, BCAS2, ZBED1, IL3, ASPM, HRC, NEUROG1, KAT6A, BRF1, KIF22, TIA1, CASP8AP2, CHRD, JAK2, BTD, ERI2, RTF2, CNGB3, BACH1, RPL7,
SVEP1, KIAA0319L, NPEPL1, ADH7, CLDN1, VPS54, ZNF764, CAMSAP1, TBC1D13, GTF2A2, CSNK1E, MT4, ARHGAP11A, TRIP11, SNX4, RASSF9, RPL9, CTLA4, UQCRC2, EIF2B4, CDC37L1, GLS2, ITPR2, COPS5, C1orf159,
EIF2B5, ELAC1, ZBTB5, FRAT1, CUL5, RNF5, RAD51, KRT35, AMPD3, DCLRE1B, NFX1, TNN, VPS13B, ITSN1, PLA2G3, NDUFB4, PROZ, TMED5, COX16, SCFD1, ABCC1, NUP205, ZNF358, FKBPL, SLC6A5,
LOC282997, PCNX1, OR51E2, KIAA0087, KIFC1, ABHD3, TMEM43, PCNX4, PAPOLG, SMARCD1, ENOPH1, ZW10, ROR1, ALPP, FMO4, COPZ2, CENPI, RRH, ZNF350, SMAD1, BET1, NAT2, DOCK5, HTR1B, ST3GAL6,
ANGEL2, CLDND1, CHD9, ATAT1, ADCY6, DHX40, REL, PLA2G6, BMPR2, GP5, GET1, CHRM5, UMPS, SUZ12, TESMIN, OSGIN2, HPN, SIRT5, OLFML2B, CASP9, MAGEB1, MIEF1, SNRNP70, HLA-DRB4, CYP4A22,
CRNN, PPP2R1B, KRT24, HLCS, OGFRL1, PPEF1, ZNF329, BTBD7, RPS3A, MAPT, TRPC7, CBX5, AKIP1, ZNF239, SLC49A3, ZNF343, TTC12, CPNE7, KLHL20, PRSS1, MBOAT2, CLMN, FGB, ST6GAL1, AAAS,
USH2A, CRBN, ST8SIA4, HAL, MTFR1, SOX2, THOC7, ZNF35, ZNF550, FCGR2C, ANKRD49, GABRR1, CHGA, SEPTIN10, SLC38A4, SLC67A2, VAMP4, CAND1, RECK, BRWD1, POU2AF1, POLE, SZT2, GLI1, TNFRSF21,
PRKD3, BFSP2, GPRC5C, MICU1, KCNA2, CUZD1, RLN1, UMOD, CKS1B, SNAPC3, POU6F1, PAH, PNLIPRP1, GGT5, INPP5E, SLC35F5, TM2D1, MRPS14, RBM19, CNOT1, PDE3B, GRAMD1C, DMC1, ZNF536, ZBTB3,
ATP2C1, BMPR1A, TSR2, ZDHHC17, RPS6KB2, ANKRD46, COX10, TIMELESS, ATF7IP2, FSD1, SINHCAF, YBX2, ADRB1, RBBP6, VAV1, SFT2D2, ILKAP, CD80, ZFP2, HRG, RIMS2, POMT1, TOR1B, PPP2R5A, MYO6,
SSRP1, FANCA, VPS35L, MBD5, SPTA1, MLH1, YIPF6, ATAD2B, KIF11, ALDH1A2, PBLD, PCDHGA10, CLPS, SRR, IL23A, ERP44, HJURP, TPM3, UBA3, TSR3, UBB, SLC22A1, F11, ZNF197, BTBD18,
MIPEP, TNFSF8, HIC1, EIF2B2, STAT3, TMED7, HSD3B2, WDR37, TNFSF10, GABARAPL3, LINC00472, DHX30, MTMR6, BMP8B, TNKS, RHO, SLCO5A1, EVI2A, RBM12, UNC5C, IL12A, PKP4, IKBKB, ZKSCAN7, RPL18
